Organism: Homo sapiens
Source: Enrichr library RNAseq Automatic GEO Signatures Human
Set type: genes differentially expressed between conditions of a GEO RNA-seq study

Up-regulated or higher (250):
CCT5, HKDC1, CGN, DNAJC11, FAXC, IRF1, WARS1, SLC41A1, KARS1, ECD, MAGEA6, COPS4, TAGLN2P1, CLSPN, GBP3, RPL26L1, LRRC59, MRPL36, LYAR, ACO1, SDC3, ENDOD1, ARPC4, IRS1, ZNG1C,
MLKL, PFDN6, TBC1D30, CORO1C, AAGAB, CLTB, RP11-196G11.1, PFKP, SHISAL1, SRPRB, BUD31, NAMPTP1, SNU13, RSU1, GFPT2, LONRF3, CFAP184, RARS1, LDHB, BOLA3, CTC-487M23.8, SMAGP, CSRP1, CCN1, PNP,
ELFN2, TTC4, NOP16, GNA12, ARID5A, CEP295NL, MSANTD3, DESI1, NFKBIE, UHRF1, SLC27A4, ISY1, LASP1, SURF2, CDC26, SMARCD2, ZACN, UTP11, SNRPF, PPARG, SRA1, CACNB3, TRIM16, M6PR, PPM1F,
THBS1, ATP6V1E1, EIF4A3, IPPK, TBC1D2, PGAM1, PSMC2, HARS1, ANKRD42, CENATAC, MRM2, DIRAS1, ITGB1BP1, SNRPA1, COL27A1, NDUFV2, CCT7, TOMM40L, FTH1P15, PDLIM7, STK10, HSPA2, PEA15, ACTBP11, GSTM3,
AC083899.3, ZYX, AGMAT, CCND3, PSMC3IP, TMEM11, HSPE1, RP3-382I10.7, RNF8, DDX47, FAM241B, SLC45A3, ALYREF, DUSP14, EIF5B, SYAP1, NOP2, PAG1, TPM3, ARSI, SLC25A17, ATG4A, EIF2B3, RP3-347M6.1, PFDN2,
NECTIN1, HMOX2, OSBPL6, TUBA1A, TXNDC17, DRAP1, GALE, MFN2, RBM14, SLC1A3, PUM3, H2BC12L, STAMBPL1, TXLNA, TMA7, PHAX, PES1, LSM1, LSM10, WDR1, ALDH1B1, CIAPIN1, CHCHD7, PDLIM2, GOSR2,
VDR, CTNNBL1, RP11-343C2.11, RNF25, CCZ1B, RNF103-CHMP3, NPIPA5, ACTG1P20, RRBP1, XRCC6, VOPP1, RP11-345J4.3, ARMC9, MFAP1, BRMS1, GOT2P3, NANS, GNL2, MSN, FGFBP1, MRPL17, SFXN1, SPART, NPAS2, UBE2L3,
PSMD11, SDC1, MCM10, MAP2K3, MYORG, PDXK, TNS4, IL4R, CDC6, DRG1, SLC35F6, IDH3A, MEAK7, BCL2L2-PABPN1, KCNJ5, ELOC, SEC23B, FAM47E-STBD1, IL27RA, GTF3C6, VDAC1, SIRAL1, CYB5B, AHSA1, CDC25A,
RP3-375P9.2, NDUFA6, HNRNPC, SMIM12, TMEM268, BICDL1, TEAD4, ELOF1, EEF2KMT, MRPL20, MTO1, WDR25, ATG101, SEL1L3, DNAJC7, EZR, GJB3, KRT17, NQO2, TIMM23, MTCH2, UTP4, UPP1, TARS1, SACK1B,
PLAT, CTC-281F24.5, HTR1D, GSTO1, PSME3, GPAT3, HSPA4, MRPL32, TPM2, RMDN3, ACTBP8, SELENOW, GNPDA1, RP11-889L3.4, PTDSS1, OXNAD1, RP11-60C6.5, SDHB, DDX24, FEN1, BOLA2B, PSPH, NF2, NSF, PGBD5

Down-regulated or lower (250):
ABCA8, ABCC6, AC002398.9, AC016717.1, AC026348.1, ACTG1P17, ACVR2B, ADAMTS6, ADARB2, ADHFE1, AFF1, ALX3, ANGPTL2, APH1B, ARHGAP21, ARHGAP28, ARHGAP33, ARL6IP1, ASPM, ATG16L2, AUH, BAHCC1, BDKRB2, BICRAL, BLM,
BRINP3, BRWD1, C1QTNF3, C4BPA, C9orf152, CAMLG, CCER2, CCNB2, CCNL2, CD3G, CDHR2, CDK19, CDKN2C, CDON, CDYL2, CENPE, CENPF, CEP44, CFAP52, CFH, CH507-42P11.8, CIT, CLDND1, CNTRL, COL4A3,
COL4A4, COL4A5, CREB3L4, CREBZF, CTC-493P15.2, CTD-2318O12.1, D2HGDH, DAB2, DBP, DCST1, DERL3, DET1, DMXL1, DNHD1, DPY19L2P1, DSE, EEF1AKMT3, EHHADH, ELOCP19, EME1, ENO2, EPHA5, ERMAP, ERMP1, ESPNP,
FAM229A, FBXL8, FBXO43, FGD4, FOXN4, FOXO3, FOXO4, FOXP2, FRMD4A, GNB3, GNRH1, GOLGA8J, GS1-124K5.2, GSE1, GTF2IP4, GTF2IRD2B, GUCY2EP, H1-0, HHIPL1, HHLA1, HMGCL, HMMR, HNRNPUL2, HOXA3, HOXB3,
HOXB5, HP1BP3, HSPG2, ICAM5, IL10RB, IRS2, KCNT2, KIAA1958, KIF11, KIF14, KIF24, KLF12, KLF3, KLF7, KLHL3, LEPR, LETMD1, LGSN, LMNTD2, LMOD1, LOX, LRP1, LRRC32, LTBP3, LTBP4,
MAMDC2, MAOA, MARCHF10, MBNL3, MCTP1, MDK, MEF2C, MIA3, MILR1, MUC16, MXI1, MYO16, MYOM1, NAT14, NBPF10, NCAPD2, NEK2, NEK9, NEURL1B, NFATC4, NOP53, NR1D2, NR2C2, NR3C2, NUF2,
NUSAP1, NXNL2, OGA, OTUD7A, PAN2, PAPLN, PBX1, PCDH17, PCNT, PCYOX1L, PDE4C, PDE7B, PHF7, PHIP, PLA2G6, PLD1, PRDM6, PRDM7, PROCA1, PTPN14, PTPRM, PXDN, PZP, PZP2P, R3HDM2,
RAB11FIP4, RALGDS, RCCD1, RHOU, RNF150, RNF217, RNF24, RP11-12A20.6, RP11-12J10.3, RP11-1415C14.4, RP11-141C7.2, RP11-551L14.7, RP11-551L14.8, RP11-723O4.3, RP11-723O4.6, RP11-726G1.1, RP11-949J7.8, RP4-800G7.2, RPS9P1, RUMY4, SCNN1D, SEMA6C, SGPL1, SIK1, SIPA1L1,
SLC12A5, SLC25A24P2, SMOC1, SMPD3, SNAP25, SNED1, SP1, SPINK4, ST3GAL3, STARD8, STOX2, STX16, STX16-NPEPL1, SULF1, SVEP1, SYCE2, SYNE2, TCAF1, TMEM106B, TNKS, TOP2A, TRIM66, TSC22D1, TSHZ2, TTBK2,
TTK, TUT4, VASH2, VIPR2, VMAC, VPS13B, WDR26, WNT5A, XXBAC-BPG181B23.6, YPEL1, YPEL3, ZBED3, ZBTB12, ZBTB20, ZCCHC24, ZGRF1, ZNF33A, ZNF497, ZNF528, ZNF585A, ZNF596, ZNF649, ZNF839, ZNF862, ZSWIM6

Set: Environmental Code Tunes Shape GSE121485 2
Study: GSE121485
